Gene list: Erk3-Depleted Colonic Epithelial Hcpecs GSE136002 1
Species: Homo sapiens
Database: Enrichr library RNAseq Automatic GEO Signatures Human
Study: GSE136002
Set type: genes differentially expressed between conditions of a GEO RNA-seq study

Up-regulated or higher (250):
ABCG2, ABHD5, ACAD11, ADAM19, ADGRA3, ADGRG1, AKAP6, AKR1C2, AMPD2, APH1B, AQP3, ARHGAP6, ARMC9, ARMCX2, ARRB1, ASB13, ATP9A, B3GALNT2, BACE1, BCL7A, BICD2, BMERB1, BTG2, C11orf24, C14orf132,
C1QTNF6, CA11, CACNB3, CAMK4, CC2D2A, CDH6, CDK14, CDR2, CDR2L, CDS2, CELSR3, CHST14, CLCF1, CNNM1, CNPY4, COL3A1, COL5A3, COL7A1, CPT1A, CREB3L1, CREB3L2, CRTAP, CYRIA, DDI2, DDX24,
DENND2A, DENND5B, DIXDC1, DNAJB5, DRP2, DSE, DSEL, DTNA, DTX4, EDNRA, EDNRB, EEIG1, EEPD1, EFCC1, EFR3B, EGFL8, EHD3, ENOSF1, ENTPD1, ERLIN2, EXTL3, F11R, F2RL1, FAIM2, FAM168A,
FHOD1, FMC1-LUC7L2, FURIN, G3BP2, GABBR2, GANAB, GAS7, GDI1, GDNF, GLE1, GLIS1, GLMP, GLP2R, GLT8D1, GNB3, GNPDA1, GOLGA2, GPNMB, GPRASP2, GPRIN1, GREM1, HABP4, HDAC5, HTRA3, ICMT,
IFFO2, IFT27, IL1R1, IL6R, IMPDH2, INKA2, INSC, ISCA1, ITGB5, JUP, KANK2, KIF16B, KLHDC3, KREMEN1, LIMK1, LRRC32, LTBP1, MAGED1, MANBA, MAP3K12, MCC, MEOX1, MESD, MGAT5, MICAL2,
MKNK2, MLXIP, MOXD1, MPP1, MT-ND1, MTSS2, MTUS1, MUM1, NDRG4, NES, NEURL1B, NFATC4, NRG1, NUDCD3, OVGP1, P4HA3, PAG1, PAMR1, PAQR7, PBXIP1, PDE7B, PDE8A, PDXDC1, PDZRN3, PEG10,
PGF, PGM2L1, PHETA1, PHF13, PIANP, PLAT, PLCB3, PODXL, POGLUT2, PPARA, PPT1, PPT2, PRMT6, PRMT9, PRRT1, PRSS35, PRXL2A, PTGR3, PTGS1, PTPRN, R3HCC1, RAB39B, RASSF2, RGCC, RGS3,
RIN2, RNF152, SALL2, SCUBE1, SDC1, SDC2, SERINC5, SERPINH1, SETD7, SHISAL1, SIPA1L2, SIRT5, SLC1A2, SLC1A5, SLC23A2, SLC26A2, SLC26A6, SLC2A1, SLC39A7, SLC46A3, SLC5A3, SLC6A6, SMOC1, SNAI2, SNPH,
SNX29, SNX30, SOCS7, SRPX, STOX2, SVIL, SYT11, TACC2, TACR1, TBX2, TEX2, TGFBR3, THBS2, TIMP3, TMEM119, TMEM150A, TMEM26, TMEM35A, TNFRSF21, TP53I11, TPM4, TRIM45, TRO, TUBA4A, TXNDC12,
UAP1L1, UCK2, UCN2, ULK3, UNC45A, UNC5B, VASH1, VAT1, VCAN, VSTM4, VWA5A, ZCCHC3, ZDHHC16, ZDHHC18, ZFTA, ZNF227, ZNF337, ZNF616, ZNF623, ZNF629, ZNF652, ZNF664, ZNF792, ZNF875, ZW10

Down-regulated or lower (250):
FYTTD1, SLC16A1, NCOA7, IFIH1, FGF23, CFH, PPM1K, TRAF1, LMO4, STAP2, RP11-325O24.5, IFI30, WDFY1, HSH2D, IDO1, AKAP7, NUB1, BIRC3, MB21D2, MSMO1, L3HYPDH, DDAH1, SERPINB9, RASGRP3, C1GALT1,
CTSS, SMURF2, VCAM1, BTC, TNFAIP6, CGAS, LACTB, ODF2L, KRTAP1-5, NFKBIE, OSTM1, IL20RB, BTBD3, MTF2, DUXAP9, CCL20, VXN, APOBEC3B, PKD1L1, NOCT, CXorf38, EZR, RND3, ME2, FBXO6,
FAM53A, SSB, HHEX, CXCL10, ITGB2, PIP5K1A, TAC3, TMEM52B, ANKRD1, CNP, PLSCR1, IFIT1, INSIG1, CHRNA1, BMAL2, TMX1, CYB5A, SQLE, ICAM1, FAS, CD69, RET, CCDC71L, RMI1, B3GALNT1,
LGALS17A, RNF114, CXCL11, MLKL, TCN2, RNF144B, ACOD1, PPM1B, TMEM60, DAZAP2, DHCR7, CFB, PI4K2B, TRIM38, RIGI, GBP3, BRIX1, LGMN, WARS1, SHISA3, TMEM97, TRAM1, SNIP1, NDUFA9, ETV7,
ACTN2, APOL3, CCN4, CA13, GPR65, MAPK6, EXOSC9, PARP8, EXOC6, TNFSF10, HMGCR, STARD4, GMPR, SLC25A30, NTM, PRRG3, FLI1, MYBL1, PDCD1LG2, TMEM64, MKRN1, OPTN, SLC12A8, ETS1, MYL12A,
IL18BP, RRAS2, CNDP2, GBP1P1, NMI, ACSL5, HNMT, GBP5, LIN7C, NAPA, RBM22, ITM2B, RCAN1, PLSCR4, FST, LUM, IFIT3, NFE2L3, PON2, GLIPR1, C3orf38, ACSS2, IL32, TMEM171, USP15,
RIPK2, LRATD1, TLR3, MAT2B, L2HGDH, ARF6, EHD4, IL4I1, CYP2J2, GDF5, GCH1, SC5D, TANGO6, ASPHD2, GLRX, BLZF1, TMPO, SERPINB2, GBP4, DKK1, RNF138, CYP51A1, CD38, PNPT1, MCUB,
PARP12, FOXL1, LAP3, SLC18B1, ZBP1, FDPS, GRAMD2B, RIPOR2, TDRD7, PHACTR4, GCA, PLAAT2, SLFN12, USP25, SCLT1, GPR180, FGF1, NUDCD1, PSMA2, PDGFRL, CCN2, SLC2A6, CRIM1, GPBP1, C3AR1,
CCL5, MRPL32, CD47, RNF19B, CLDN11, SPPL2A, OLR1, GBP1, TSPAN33, SCO2, MYD88, ADRA1B, SEPTIN4, HOXC8, BATF2, NT5C3A, RGS20, HLA-J, BTG3, MASTL, IL12A, UGCG, GFRA1, IRF1, PLAAT3,
RPS6KA5, EXOC3L4, UAP1, MARCKSL1, THSD1, LPAR6, MAP3K14, NABP1, TNFSF13B, STARD5, TMEM62, ISG20, HMGCS1, IFIT2, SSTR2, GADD45A, APOBEC3G, IFNB1, CASP3, TNFSF18, BDKRB1, CACNA1I, TAP2, LGALS9, LIFR
